TERT OE human GSE41559 sample 2623
Homo sapiens, Enrichr library Gene Perturbations from GEO

Study: GSE41559
Set type: genes differentially expressed after knockdown, knockout, mutation or overexpression of the named gene
Resource: http://www.ncbi.nlm.nih.gov/geo/

Up-regulated or higher (370):
DNAJC12, SPP1, PCOLCE2, BCL11A, ANLN, SLC25A33, SPOCK1, C2CD4A, FBXL7, LOC100288985, RTN1, ZPLD1, HAPLN1, MTARC1, SNX3, PKIB, SLC14A1, CYB5R4, ACTRT3, NPR3, PLPP4, SACS, ID3, PRSS2, SPC25,
PKIA, LIN28B, CCL26, KIF11, NELL2, OGFRL1, ELOVL4, GGH, NCKAP5, PIMREG, CDK14, NOX5, SYCE1L, MXRA7, DHRS9, LDOC1, SGO2, RAI2, PDZK1, DSC2, ABCA13, PRKAR2B, ARMH4, SYNC, EYA2,
ASPN, GINS1, ACAT2, TFF3, BMP2, ZDHHC4, EPHA5-AS1, PRIM1, THSD7A, CDC45, LINC00261, LOC100505730, ADGRG2, MMP1, TMEM45B, KLF12, ACYP2, PDE1C, ADAM12, PRKG1, TTK, CXADR, ADGRL2, LINC00622, PTGFRN,
HAS2, LOC653602, ATL1, NUS1P3, TFPT, ASS1, PLCB4, PLD5, JAKMIP1, HS6ST2, ANXA8, NDC80, L1CAM, SLC16A9, BEAN1, ZNF239, RFLNB, KIF2C, CA2, KIF20A, ZIC2, LOC100288320, NUF2, SLFN11, EIF2B3,
DUSP5, BMI1, TMEM71, NME5, FABP5, SERPINA1, CCDST, RRM2, HSD17B2, MMP16, SDC1, LGR5, CPA4, SPHK1, CYP1B1, GPR160, CPE, ZNF667, EPB41L3, FLRT3, NUS1, ALDH3A2, HSPB1, ACOX2, CHST2,
TRAC, GCAT, GXYLT2, GBX2, HMGN3, PAG1, MPZL2, GJB2, STC1, ZNF529-AS1, SPTLC3, WSB2, RPA3, IGF2, DACT1, MND1, COL4A1, MMP10, RNF128, ALOX5AP, ZG16B, SULF1, KRT20, CREG2, ZNF738,
MIPEP, S100A2, SDHAF3, KCNJ15, CEP55, ZCCHC18, PDE10A, PALMD, CACNA2D1, ALDH1A1, PBK, SCARA3, MCM10, SACK1D, AK5, SDC2, CDCA2, VWA5A, ECM2, JCAD, MYH15, TGFBI, EFEMP1, NEFL, COL4A2,
ANXA10, LXN, CNTNAP2, FMO3, PTGFR, KLHL7, DAW1, BRINP2, ZNF667-AS1, TNFRSF11B, FSTL5, SH3PXD2A-AS1, RDX, HGF, CADM2, ASF1A, HMCN1, LOC100505592, GK3, LCP1, EVI2A, ZNF22, HTRA1, RCAN2, GPC4,
LOC100287628, OMD, CENPW, ARHGAP28, VSIG1, CDK1, BTG3, CP, NUSAP1, TYMS, PLEKHG4, GATA3, SPDYA, KCTD12, RBM24, NEBL, GPAM, EPHA5, CEMIP2, HTR2A, FAM229B, NDP, TMEM117, LOC100505946, C10orf143,
HOXB13, DANCR, LYPD1, NPY1R, PRSS35, ZNF516, MCM4, FRY, CENPK, TRPM4, HAUS1, FBN2, TBC1D4, PFKFB3, PNLIPRP3, CPLX1, FAM89A, ALDH7A1, LOC100289098, BEX2, PTPN20, TFF2, GABRA3, NXN, SIGLEC15,
PELI2, S100A4, BEX4, NETO2, CSTA, TYMSOS, ECHS1, TSPYL5, GASK1B, TENM2, MGMT, SCN3A, AADACP1, NANOS1, CDH6, RASSF2, TAGLN3, LOC646903, PLEKHG1, APOBEC3G, TPST2, SERPIND1, CEACAM6, CTTNBP2, HPGD,
LIPG, LOC338620, HOOK1, RRAGD, VCAN, DEPDC1, IL11, LOC100288911, UTS2, PRSS1, SP8, CYP39A1, PTN, LINC00973, STXBP5, FZD8, TUBB6, LINC00992, PGM3, BNIP3, PLA2G7, FIBCD1, SERPINB2, HSD17B6, NIBAN1,
NRGN, CCBE1, PHF14, PLA2G4A, TMEM45A, TERT, PALS2, GJA1, REG4, STARD4, PRTFDC1, ROBO1, ZNF529, MMP9, KRT6A, TFF1, AMD1, SHISAL1, PMEPA1, KHDC1L, TRBC1, MMP3, C5, COMMD3, CDC20,
SCN9A, PRAC1, PDGFD, POLE4, LCA5, UBE2S, PCOTH, LINC00621, BLNK, GTF3C6, LOC100506457, HTR2B, NT5DC1, FAM9A, BMP5, SH3BGRL2, PLPPR5, DCPS, CLU, TMSB15A, ESRRG, CNFN, MSRA, PAPSS2, ID2,
G0S2, SDHAF4, FABP4, VGLL3, MPHOSPH6, ADAMTS1, HAO1, SYTL2, STAT6, FDFT1, CLMP, TMEM14A, FBL, TSPAN2, CCNE2, RASL11A, LOC100505501, IGFBP5, MAOA, GPR87

Down-regulated or lower (230):
PLSCR1, ADAM1A, LOC100289230, SEC14L1P1, XAF1, LINC00326, TCN1, ANKRD36B, SLC16A1-AS1, TMEM140, TDRD7, NOG, IFI27, LRIG3, JADE1, GBA2, HPSE, ERAP1, KLHL13, ARL17B, TMEM200A, DUXAP10, TMC5, BTBD18, TCIM,
DPY19L2, IFIT1, PAX6, ADAR, CLTRN, OASL, LOC101927204, SHFL, CFH, IFITM2, PARP14, FUT8-AS1, STAT2, FOXC1, GBP4, PPM1K, DUSP6, PABPC1L, SIDT1, IRF9, CARINH, PSMA3-AS1, EIF3C, IRF7, RTP4,
CEP126, LINC00648, LOC100134445, ZNF177, FTX, ERAP2, PARP9, IFIT2, TGFBR3, SAMD9L, LINC00400, ZNF827, PI3, ZCCHC2, PKD1P1, LOC101927027, LOC151878, DDIT3, CASP1, CLIP4, BST2, CCDC146, LOC100507153, HNRNPU, RNF139-DT,
GMPR, MYD88, IFIH1, IL18R1, LOC100129917, EGFEM1P, IFI44L, IL15, GBP2, RIGI, NR2F2-AS1, LOC158863, USP18, LOC100190986, LAMA5, POLI, DTX3L, DDX60L, CDKL2, C12orf75, HERC5, IL20RB, MX1, HERC2P9, GOLGA8B,
ZCCHC8, EIF2AK2, PARP8, IDO1, ATG14, TYMP, DDX60, TRANK1, GBP3, TRIM21, LOC100289109, SMAD1, SP100, LINC00342, APOL6, DACH2, EPSTI1, NANOG, SEMA6D, HSH2D, EPB41L5, DLGAP1-AS2, UBE2L6, PATL2, PPBP,
PLEKHH1, SRSF5, LINC01002, ISG15, MIR101-1, OAS1, ITGA10, LOC283588, MX2, NMI, NFKBIA, NPIPB5, PAXIP1-AS2, AMY1A, RSAD2, MGC20647, CCDC68, STAT1, NCR3LG1, GBP1, LRRC31, GOLGA8A, SHISA3, BATF2, THAP9-AS1,
KDR, CADPS2, SHOC1, C17orf67, SP110, LOC145474, CMPK2, GSAP, PDZD2, OAS3, B2M, XK, IFI35, RBCK1, NEAT1, PARP12, DUSP5P1, LOC100131564, SAMHD1, ZNF711, IFIT5, TRIM22, SYT1, DMGDH, NBPF12,
FCGBP, ZC3HAV1, TNFSF10, CEBPB, CMTM7, ISG20, IFI6, LOC100509961, RGPD2, TMEM87B, LAMP3, IL7, NR2F2, IFITM3, S100P, LOC100133315, DUXAP9, CXCL3, ANKRD36C, CFHR1, ARHGEF28, LOC100506979, ABI3BP, EED, IFIT3,
IL6, ERV3-2, LOC153684, POLR2J2, PHF11, LOC100129455, PABPC5, H4C15, LOC100508226, ACSL3, ABCA5, LOC100506076, GIMAP2, ATP8B1, KLF3-AS1, TANC2, ZNFX1, LOC100506312, SLITRK4, OAS2, TLR3, TRPC5OS, ZFYVE26, IFI44, FNBP4,
RGMB, IFITM1, SAMD9, FAM133A, LINC01139
